CRCGN016_MCF10A.WT.HP_24H:A10
Homo sapiens, Harmonizome dataset Carcinogenome Chemical Perturbation Carcinogenicity Signatures

1-benzyl 2-butyl phthalate 101.51 um perturbation at 24 h in MCF10A.WT.HP (Carcinogenome)

Set type: small molecule perturbation
Association: gene-small molecule perturbation associations by differential expression of gene following small molecule perturbation
Measurement: gene expression by L1000 assay

Increased expression (9):
AGR2, PEX11A, PACSIN3, OLFML2B, CDK19, CTNNAL1, PIH1D1, PDIA5, ABL1

Decreased expression (12):
CCDC86 FBXO21 PIK3C2B ALDH7A1 STXBP2 CORO1A BPHL TOMM70 RIN3 TRAP1 ALOX5 CPSF7
